Organism: Homo sapiens
Source: Harmonizome dataset LINCS L1000 CMAP Signatures of Differentially Expressed Genes for Small Molecules
Set type: small molecule perturbation
Association: gene-small molecule associations by differential expression of gene following small molecule perturbation
Measurement: gene expression by L1000 assay

Increased expression (60):
- 1060P11.3
- ADAMDEC1 (ADAM like decysin 1)
- ADAMTS1 (ADAM metallopeptidase with thrombospondin type 1 motif 1)
- ADGRL1 (adhesion G protein-coupled receptor L1)
- ASS1 (argininosuccinate synthase 1)
- AUTS2 (activator of transcription and developmental regulator AUTS2)
- C1QA (complement C1q A chain)
- C1QB (complement C1q B chain)
- CA12 (carbonic anhydrase 12)
- CKB (creatine kinase B)
- CLDN3 (claudin 3)
- CXCL10 (C-X-C motif chemokine ligand 10)
- CXCL13 (C-X-C motif chemokine ligand 13)
- CXCL9 (C-X-C motif chemokine ligand 9)
- DDC (dopa decarboxylase)
- DLK1 (delta like non-canonical Notch ligand 1)
- DSP (desmoplakin)
- FAM30A (family with sequence similarity 30 member A)
- FGFR2 (fibroblast growth factor receptor 2)
- FHL2 (four and a half LIM domains 2)
- GATA3 (GATA binding protein 3)
- GNAS (GNAS complex locus)
- HSPA1A (heat shock protein family A (Hsp70) member 1A)
- HSPA2 (heat shock protein family A (Hsp70) member 2)
- HSPA6 (heat shock protein family A (Hsp70) member 6)
- INHBA (inhibin subunit beta A)
- JUN (Jun proto-oncogene, AP-1 transcription factor subunit)
- KLHL21 (kelch like family member 21)
- KRT6B (keratin 6B)
- LOC100505650
- MAP7 (microtubule associated protein 7)
- MFAP5 (microfibril associated protein 5)
- MICAL2 (microtubule associated monooxygenase, calponin and LIM domain containing 2)
- MMP13 (matrix metallopeptidase 13)
- MMP9 (matrix metallopeptidase 9)
- MS4A1 (membrane spanning 4-domains A1)
- MT1G (metallothionein 1G)
- MYO1D (myosin ID)
- MYO6 (myosin VI)
- NTRK2 (neurotrophic receptor tyrosine kinase 2)
- NUPR1 (nuclear protein 1, transcriptional regulator)
- PEG3 (paternally expressed 3)
- RAPGEF5 (Rap guanine nucleotide exchange factor 5)
- RGS10 (regulator of G protein signaling 10)
- RNASE1 (ribonuclease A family member 1, pancreatic)
- SCGB2A2 (secretoglobin family 2A member 2)
- SELENOP (selenoprotein P)
- SPINT2 (serine peptidase inhibitor, Kunitz type 2)
- SYK (spleen associated tyrosine kinase)
- TCF4 (transcription factor 4)
- TCFL5 (transcription factor like 5)
- TFAP2B (transcription factor AP-2 beta)
- TFRC (transferrin receptor)
- TNFSF4 (TNF superfamily member 4)
- TRPS1 (transcriptional repressor GATA binding 1)
- TSPYL5 (TSPY like 5)
- VCAM1 (vascular cell adhesion molecule 1)
- WT1 (WT1 transcription factor)
- XIST (X inactive specific transcript)
- ZNF331 (zinc finger protein 331)

Decreased expression (45):
ALDH1A3, BLVRB, CAST, CD36, CEACAM5, CEMIP2, CSRP2, CXCL5, CYP1B1, DDIT4, DHRS3, EGFR, FABP5, FRZB, GALC, H2BC5, ID1, ID3, IDH1, IER3, KRT13, KRT4, LEF1, LYPLA1, MEIS2,
NIBAN1, NID1, NOSIP, NR2F1, NSDHL, PHLDA1, PKIA, PPP1R3C, RNF167, RPS4Y1, SERPINA5, SORBS1, SPINK1, TGFBI, TIPARP, TMC5, TNPO1, TUBB2A, UPP1, VCAN

Gene set: BRD-K61323504_-666_A375_6.0_h_10.0_um
